Organism: Homo sapiens
Source: Harmonizome dataset Carcinogenome Chemical Perturbation Carcinogenicity Signatures
Set type: small molecule perturbation
Association: gene-small molecule perturbation associations by differential expression of gene following small molecule perturbation
Measurement: gene expression by L1000 assay

Increased expression (87):
AGR2, KDM5D, E2F2, EIF1AY, TLR4, HBA1, FOS, DDX3Y, ST6GALNAC2, UBE2D1, SUPV3L1, USP9Y, LILRA6, CDKN1B, PPP4R1, ZFY, TXNRD3, UTY, FPR2, RPGR, AGO4, OLFML2B, ACAA1, CD99, CR1,
SLC25A3, UBAC1, PHC2, TLR8, PTPRJ, HDAC1, ADGRE1, NLGN4Y, GTF2H5, SRPX, MLF1, SPACA9, GASK1B, DNAAF2, MEGF9, SPRY2, FUCA1, EFHD2, NIPSNAP2, ACSL1, CCL23, MAB21L1, DDX43, HIPK3, PMPCA,
RAI1, ZEB2, EN2, IMPDH1, SLC16A5, LILRA1, P2RY13, PTPN20, MACROD1, LILRB2, ODF2, PDIA5, CFP, CCNA1, KCTD12, DMXL2, RALGDS, TMEM231, RPS4Y1, GCA, LILRA2, FPR1, RNF31, FRAT2, AGTPBP1,
VIPAS39, TSPAN14, TRIM32, KDM1A, CEP192, ALDH1A1, CAMK2G, NUP153, BBOF1, EPB41L3, CCNO, DCPS

Decreased expression (84):
DNAJA3, RNF167, KDM5C, TXNDC9, RPA3, PAM16, MGRN1, NUSAP1, SMC1A, GDF15, LOC124905557, ACTR3, RBM34, ADSS2, CARHSP1, METTL18, PIK3C2B, APEX2, NUP88, NRGN, TMEM45A, NAP1L4, NAA60, ECI1, TUBA4A,
UNC50, MFGE8, CA2, PUDP, MT1X, PACSIN1, DNASE1L2, EIF3J, ZNF500, BFAR, NECAB2, PRX, GJB1, S100A8, GLYR1, TMEM259, FAIM, SIPA1L3, GDPD2, MSN, MIS12, MRTFB, LAX1, LRRK1, C4A,
MNT, EMC6, NDEL1, PPL, H2AC7, S100A1, HERC2, LCMT2, H2AC6, SV2A, SLC22A17, HAND1, TNFRSF12A, PIM2, FAM13B, LRRC8D, GGPS1, ADAP2, UBN1, LIMD2, TSR2, CDH6, MYBBP1A, DNAJC1, NHEJ1,
MFAP1, RTF1, H2BC5, PSMA5, SLC38A2, RPAP1, KDM6A, ACTN4, UBA1

Set: CRCGN016_MCF10A.WT.HP_24H:I07
sulfafurazole 100.97 um perturbation at 24 h in MCF10A.WT.HP (Carcinogenome)
